# CPC005 VCAP 24H-sb 258585 hydrochloride-10.0

Organism: Homo sapiens
Source: Enrichr library LINCS L1000 Chem Pert
Set type: genes differentially expressed after treatment with a drug or compound
Resource: https://clue.io/

Up-regulated or higher (5):
- ACSF2 (acyl-CoA synthetase family member 2)
- APOA1 (apolipoprotein A1)
- CLOCK (clock circadian regulator)
- DNAI2 (dynein axonemal intermediate chain 2)
- KLHL27 (kelch like family member 27)

Down-regulated or lower (4):
- AOAH (acyloxyacyl hydrolase)
- C2CD2 (C2 calcium dependent domain containing 2)
- RRN3 (RNA polymerase I transcription factor RRN3)
- VIPAS39 (VPS33B interacting protein, apical-basolateral polarity regulator, spe-39 homolog)
